ADNP DEFICIENCY  NULL MUTATION MOUSE GSE4068 CREEDSID GENE 719
Mus musculus, Enrichr library TF Perturbations Followed by Expression

Study: GSE4068
Set type: genes differentially expressed after knockdown, knockout, mutation or overexpression of the named gene
Resource: http://www.ncbi.nlm.nih.gov/geo/

Up-regulated or higher (180):
Apom, Rps13, Rbp4, Dab2, Gpc3, Fmr1nb, Emb, Ctsh, Krt18, Lamp1, Mrpl23, Pigq, Cct8, Apoc2, Gldc, Rpl26, MT2A, Cltc, Ctsl, Ldha, Adnp, Pgk1, Aldob, Polr2k, Cited1,
Cldn6, Klhl13, Rpl10, Trim6, Rps9, Rpl36a, Pmp22, RPS4XP3, Il5, Apoe, Cnn2, Snx3, Pkm, Slc2a2, Ugdh, Plp2, Fam162a, Col1a2, Krt8, Cct2, Gmnn, Igfbp2, Tuba1b, Ndufv3, Impdh2,
Rbbp7, Plac8, Afp, Rpl27a, Pdha1, Tceal9, Rpl9, Hyal2, Mtm1, Igf2, Podxl, Hmgcs1, Ajuba, Ctsz, Eif4a2, Npc2, Lin28a, Morf4l2, Ppp4c, Vps26a, Rpl23, Slc7a9, Rpl23a, Rps11, H19,
Rps14, Rpl34, Nrk, Rpl35a, Gcsh, Apoa2, Ifitm1, Bex4, Rps29, Gpx3, Actb, Rpl15, Bnip3, Cstb, Syce2, Bnip3l, NR1I4, Rpl36, Ttr, Fdps, Ubr5, Pfkl, Ezr, Bex1, Stc2,
Eif4a3, Eif4b, Gcat, Apoa1, Larp1, Mogat2, Rps17, Hk2, Slc2a3, Copa, Atp6v0c, S100a11, Odc1, Morc4, Pdk1, Aldh9a1, Rps2, Rpl13, Tpi1, Lgals2, Apob, Actg1, Coq7, Ddit4, Msmo1,
Pabpc4, Rpl39, Nherf1, Tbrg1, Selenop, Snhg6, Cyba, Rplp2, Pgam1, Atp6v1f, Egln1, Bsg, Slc2a1, Slc16a1, Rps23, Rps15a, Pcbd1, Phlda2, Ctsc, Tcfl5, Rpl7a, Scpep1, Rpl19, Gnb1, Rps28,
Rpl14, Rps26, Eif3f, Amn, Rpl8, Cubn, Kdm3a, Plod2, Gnpda1, Lgmn, Mrto4, Hexa, Aldoa, Fau, Rplp1, Meg3, Naca, Rpl28, Stx7, Ifitm2, Tnks2, Npm1, Tdh, Rpl37a, Rps5,
Slc3a2, Aprt, Rpl27, Rpl41, S100g

Down-regulated or lower (355):
Ndufa11, Prmt5, Psmb7, Eif4g2, Vdac3, Rnf10, Pdia3, Bud31, Ccna2, Ctbp1, Fabp7, Crabp1, Tpm4, Actc1, Hsp90aa1, Snx17, Serpinf1, Csde1, Ubxn1, Eif5a, Sox11, Sox4, Arl2bp, Slbp, Srsf9,
Tspan3, Vim, Eif4g1, Sf3b4, Cdk9, Cycs, Ehmt2, Pdap1, Rab8a, Eif5, Prmt1, Ppp1cc, Polr2m, Xist, Rangap1, Chchd2l2, Zranb2, Ythdf2, Tcea1, Gas1, Kpna2, Hspa5, Macroh2a1, Ubc, Oaz2,
Suclg1, Limd2, Tpm1, Birc5, Igfbp5, Cnot6, Slc25a5, Nme2, Rad23b, Pttg1, Ahsa1, Anp32a, Chtf8, Sox2, Hmgb3, Caprin1, Meis2, Sox3, Ctnnb1, Sae1, Mrpl12, Hp1bp3, Gng10, Ap1b1, Rhob,
Cdk1, Rpl11, Oaz1, Pbdc1, Ckb, Dnaja1, Zic1, Sdhb, Stmn1, Magoh, Snap47, Ssrp1, Cdh11, Pacs2, Mtch1, Rpl4, Zbtb12, Cks2, Cdk4, Cacybp, Lrrc59, Psma4, Prkar1a, Ppp1r14b, Eef1g,
Calm1, Mdk, Ptbp1, Ywhae, Nnat, Srp68, Znrd2, Hnrnpu, Enah, Psmd2, Anapc5, Med8, Midn, Nap1l4, Phf10, Fscn1, Tpt1, Prrx2, Marcks, Pfn1, Mat2a, Pkdcc, Anp32e, Ppdpf, Ssbp3,
Hnrnpf, Tbcb, Tmem147, Tead2, Ube2e3, Fez1, Sulf2, Cdv3, H2az1, Fus, Dnajc7, Cenpa, Vegfb, Ywhag, Col2a1, Mad2l1, Atp5f1b, Eif4a1, Ube2l3, Tma7, Pin1, Myl9, Bex3, Elavl1, Srsf1,
Pgls, Ywhab, Ube2d3, Rac1, Dynll1, H2az2, Vps72, Daxx, Ei24, Pebp1, Ccnd1, Pomp, Ptms, Prdx2, Lsm2, Cnot3, Nedd4, Hint1, Sfrp2, Snu13, Pcbp1, Set, Prrc2a, Pcbp2, Atp5po,
Sumo1, Ccnd2, Rcc2, Srrt, Crabp2, Msi1, Aurka, Timm13, Srsf2, Rbmxl1, Marcksl1, Swi5, Nr2f1, Rnf5, Amd1, Spsb4, Vcp, Mest, Slc25a4, Trim32, Dlk1, Bzw1, Myl2, Matr3, Prdx6,
Ddah2, Sf3b2, Calu, Hnrnph1, Fen1, Ykt6, Hmga2, Snrnp27, Crip2, Col26a1, Tardbp, Mlf2, Mknk2, Fkbp4, Ppp1ca, Nudt4, Smarce1, Atp2a2, H3f3a, Hmgb1, Tcf12, Uqcrc1, Hnrnpll, Selenow, Usp10,
Siva1, Vash2, Rcn2, Uqcrh, Nt5dc2, Tmsb4x, Top1, Tcf3, Polr2l, Map7d1, Rrm2, Phb2, Cggbp1, Prpf19, Rps8, Mrfap1, Chchd2, Psmb5, Sumo2, Meox1, Atp5pf, Jund, H1f10, Snrpa, Carm1,
Hnrnpa2b1, Mrpl30, Ywhaq, Srsf7, Dpf2, Ndufs2, Cdc34, Akr1a1, Arhgdia, Eif4h, Cs, Cdc37, Ero1a, Phc2, Twist1, Naa38, Snrnp70, Pcbp4, Srsf6, Rps27l, Dbn1, Litaf, Ssna1, Rpl22, Atp5mc3,
Nrep, Hspa8, Tfdp1, Ssr3, Hsph1, Lypla2, Fabp5, Serp1, U2af1, H2ax, Rrm1, Dhx15, Ndufa12, Atp5f1a, Tmpo, Sfpq, Cox5a, Ccni, Ptov1, Phf5a, Dctn2, Nde1, Gstp1, Rps10, Banf1,
Serpinh1, Dnajc9, Kdelr1, Mfap2, Nme1, Ranbp1, Wdr6, Emg1, Cox6a1, Ran, Nppa, Puf60, Samm50, Mcm5, Dctpp1, Ube2c, Cd24a, Polr2a, Usp5, Hnrnpa3, Cdk2ap1, Cks1b, Aamp, Dynll2, Kpnb1,
Igfbp4, Eif3g, Wbp11, Sf3a2, Pcna, Slc38a2, Rps15, Atp5mc1, Rbbp4, Prep, Metrn, Vamp3, Cyc1, Snrpe, Calr, Hnrnpl, Lsm3, Arl6ip4, Pa2g4, Txndc5, Sdhc, Ywhah, Dcakd, Prps1, Rcbtb1,
Snrpb, Sap30l, Psmd6, Sar1a, Basp1
